Gene list: Protective Oleic Angiotensin Ii-Induced GSE114116 2
Species: Mus musculus
Database: Enrichr library RNAseq Automatic GEO Signatures Mouse
Study: GSE114116
Set type: genes differentially expressed between conditions of a GEO RNA-seq study

Up-regulated or higher (250):
Xirp1, Chst12, Ninj1, Svep1, Bambi, Igip, Nrap, Msrb1, Ltbp2, Ceacam20, Synpo2l, Adamts2, Sulf2, Bhlhe41, Cd3g, Gpx1, Srpx, Gm6741, Usp28, Apod, Scai, Tmem50a, Slc22a4, Plpp1, Ptk2b,
Prnp, Nppb, Trim47, Pthlh, Rpl3, C1qb, Igkc, Fstl3, C1qc, Fuca2, Cd63, Pth1r, Ncf4, Plekha4, Pou3f1, Fam177a2, 1500009L16Rik, Sod3, Ifi30, Clec5a, Thbs4, Dclk3, Rhd, Arhgap11a, Fcer1g,
Xylt1, Pi16, Sorbs2, Zbtb32, Ehd4, Otulinl, AI661453, Ctsc, Fstl1, Gpd1, Slc6a6, Stc2, Panx1, Hmgb1-ps2, Mgp, Rcn3, Pacsin1, Acta1, Klhl40, Per2, Fibin, Gcnt1, Styxl2, Spock2, Cav3,
Slain2, Cela1, Anxa1, Cdc25b, Npl, Slfn1, Ankrd63, Cd52, Gpx8, Loxl1, Rnf115, Rcan1, Ackr4, Gpr160, Col1a1, Podnl1, Mstn, Nfam1, Coro2a, 6430548M08Rik, Calcrl, Frem1, Tlr1, Cystm1, Kbtbd11,
Ms4a6c, Ccn2, Inip, Pdpn, Trem2, H2bc23, Ncf1, Msantd5f9, Fxyd5, Hspb6, Cthrc1, Dio2, Mmp2, Ccl5, Lmcd1, Aebp1, Efhd2, Gsdme, P2rx5, Meox1, Gng2, Jchain, Trbc1, Pdlim2, Csrp3,
Adcy7, Nbl1, Nupr1, Hspb1, Pdia4, Tlr13, Tnfrsf12a, Enah, Gpr153, Gss, Maf, Htra4, Zfp985, Srpx2, Clec4a1, Serpina3n, Nr1d2, Hspb7, Mxra7, Lypd1, Ptpn6, Xirp2, Marveld2, Tmem273, Cilp,
C1qa, Sypl2, Hck, Ptprn, Syt12, Clec4a3, Ankrd1, Lox, Edn3, S100a4, Vsir, Serpinf1, Mfge8, Mpeg1, Ttc9, Cavin4, Tasl, Bmper, Sardh, Gm14226, Ccl12, Slc1a3, Ccl8, Dok1, Gnao1,
Flnc, Upp1, Gas2l3, Shisa4, Cygb, Zkscan4, Pals1, Fut2b, Fcgr3, Lfng, Ankrd37, Dpagt1, Tyrobp, Tmem119, Gm10123, Fbln2, Fcgr2b, Adamtsl2, Plekho1, A4galt, Crlf1, C4b, Atp8a2, Ccr2, Des,
Cysltr1, Yy1, Postn, Uck2, Uchl1, Pirb, Emilin1, Lgals3, Plac8, Ptprc, Ldaf1, Nlrc3, Igha, Otulin, Col1a2, Sulf1, Mfap5, Gpr39, Pla2g7, Duxbl1, Cldn15, Tmed3, Sap30, Pamr1, Sprr1a,
Syde2, Gm16332, Ahnak2, Rasgef1a, Fetub, Clca3a1, Pgm3, Tcf7, Smpx, Spp1, Podn, Nt5e, Hbegf, Fhl1, Capg, Rasl11b, Fcgr1, C6, Coxfa4l3, Rbp7, Ngef, Dpep2, Col5a2, Bgn, Qsox1

Down-regulated or lower (250):
Cenpf, Klhl30, Cacna1s, Gtf3c1, Acot4, Gsap, Cdh4, Scn4b, Sned1, Slc25a25, Fblim1, Pvr, Kdm8, Bmal1, Ptprz1, Mthfr, Dusp18, Lingo3, Gpr157, Iqsec1, Misp3, Mmp15, Rgs16, Pou2f1, Kif6,
Fam131a, Poln, Magix, 4921536K21Rik, Cfap61, Ano10, Synj2, Foxn3, Gm28925, Stat5b, Rnft2, Mmab, Rap1gap, Mpp2, Stum, Gm10643, A930033H14Rik, Efna2, Rims4, Plxnb1, Pank4, Mllt1, Egflam, Clasp1, Pygo1,
Fam222a, Sec14l5, Ppp1r15a, Fosl2, Atf7ip, Apol10b, Dusp8, Lgi1, Cyb5r2, Dnase1, Kcnv2, Sel1l3, Btbd8, Polr1a, Vps9d1, Macf1, Klf2, Whrn, Frmpd3, S1pr3, Slc39a3, Crybb1, Arhgef5, Dusp1, Ky,
Mtcl2, Il4i1, Ccdc88c, Npnt, Slc36a2, Pde4d, Adamts4, Cmtm8, Clcn1, Ulk1, Ppfibp2, Anks1, Cldn5, Trim67, Gm37515, Zfp516, Asxl1, Npffr1, Tmem150c, Adgrl3, Rps6kc1, mt-Co1, Ntmt2, Phkg1, Ahrr,
Asb14, Ppp2r2c, Sphkap, Fosb, Slc16a11, Amotl2, Scd3, Ccdc167, Apold1, Tecpr1, Rtn4r, Cdh23, Npas2, Ccnt1, Nol6, Hoga1, Trmo, Caskin1, Actr5, Hpn, Cog3, Syne4, Wdr91, Bmp3, Gapdhs,
Galnt2, Syt15, Zfp558, Fkbp4, Zfp346, Prkab1, Mdga1, Sost, Lrp2bp, Sik1, Cacng6, Cdk18, 5830417I10Rik, Tmcc2, Tmem72, Ppil6, Neu1, Asb10, Pkd2l2, Rhbdf2, Nr4a2, Myzap, Ung, Ralgds, Rps6ka2,
Dcakd, Nrarp, Gfra4, Cdc45, Naa40, Osbpl7, Gvin-ps2, Ankhd1, Tmem171, Trim7, Slc7a1, Avpr1a, Wasf3, Tspan18, Gm9531, Mok, 2010001K21Rik, Zfp791, Pdzrn4, Tmed8, Mpzl2, Cnst, Slc12a5, Iqsec3, Hipk2,
Dcaf4, Slc15a2, Ptger4, Vldlr, Gramd4, Mks1, Potefam3b, Colq, Numa1, Apln, Ncbp3, Akap12, Kif23, Lrig2, Swap70, Sds, Hbs1l, Itga8, Auts2, Ift81, Plk3, Birc3, Kdm6b, Utp14b, Lrrc30,
Ing5, Adi1, Klhl23, Il1b, Tnfaip2, Pcdhgb7, Slc23a1, Pogk, Sc5d, Tenm1, Ric1, Glyr1, Srcap, Klf4, Plxna1, Junb, Slc22a15, Ier2, Smtn, Eya3, Opn4, Ldlrap1, Fos, Cxcl1, D830039M14Rik,
Cluh, H2ac10, Ikzf4, Entpd6, Adam11, Zfp202, Capn3, Scmh1, Bcl6b, BC021891, Ippk, Nr4a1, Gprasp1, Gtf2ird1, Helt, Arl5b, Itk, Ppargc1b, Cyb5rl, Mgrn1, Lrrtm3, Prss55, Has3, Miga2, Sesn3
